Gene list: AD-11-FZ23_1uM
Species: Homo sapiens
Database: Harmonizome dataset NIBR DRUG-seq U2OS MoA Box Gene Expression Profiles
Description: Dose=1uM, Alfuzosin, alpha1-Adrenoceptor Antagonists targeting ADRA1B (Novartis, 2092)
Link: https://pubchem.ncbi.nlm.nih.gov/compound/2092
Set type: drug perturbation
Association: gene-drug perturbation associations by differential expression of gene following drug perturbation
Measurement: gene expression by RNA-seq

Increased expression (3):
- APRT (adenine phosphoribosyltransferase)
- TIMM8B (translocase of inner mitochondrial membrane 8 homolog B)
- SLC35D4 (solute carrier family 35 member D4)
